Gene set: CPC007 MCF7 24H-t5323840-10.0
Species: Homo sapiens
Database: Enrichr library LINCS L1000 Chem Pert
Set type: genes differentially expressed after treatment with a drug or compound
Resource: https://clue.io/

Up-regulated or higher (44):
- ADH5 (alcohol dehydrogenase 5 (class III), chi polypeptide)
- ADRB3 (adrenoceptor beta 3)
- AKIRIN2-AS1
- ALOX5AP (arachidonate 5-lipoxygenase activating protein)
- AMDHD2 (amidohydrolase domain containing 2)
- ANKRD12 (ankyrin repeat domain 12)
- ARG2 (arginase 2)
- BAG4 (BAG cochaperone 4)
- BHLHE40 (basic helix-loop-helix family member e40)
- BMP7 (bone morphogenetic protein 7)
- CAPRIN1 (cell cycle associated protein 1)
- CD40 (CD40 molecule)
- CD47 (CD47 molecule)
- CD81 (CD81 molecule)
- CLN3 (CLN3 lysosomal/endosomal transmembrane protein, battenin)
- DLEC1 (DLEC1 cilia and flagella associated protein)
- DTL (denticleless E3 ubiquitin protein ligase adapter)
- DYRK1B (dual specificity tyrosine phosphorylation regulated kinase 1B)
- EP300 (EP300 lysine acetyltransferase)
- ERGIC3 (ERGIC and golgi 3)
- FAM234B (family with sequence similarity 234 member B)
- FKBP1A (FKBP prolyl isomerase 1A)
- FOXC2 (forkhead box C2)
- KCND3 (potassium voltage-gated channel subfamily D member 3)
- KCNK5 (potassium two pore domain channel subfamily K member 5)
- KRT4 (keratin 4)
- LMO4 (LIM domain only 4)
- LOC100170939
- MBNL2 (muscleblind like splicing regulator 2)
- MELK (maternal embryonic leucine zipper kinase)
- METTL4 (methyltransferase 4, N6-adenosine)
- MISP (mitotic spindle positioning)
- NOC2L (NOC2 like nucleolar associated transcriptional repressor)
- NOSIP (nitric oxide synthase interacting protein)
- NXT1 (nuclear transport factor 2 like export factor 1)
- OAT (ornithine aminotransferase)
- PROS1 (protein S)
- PTK2B (protein tyrosine kinase 2 beta)
- RPAP1 (RNA polymerase II associated protein 1)
- SYNGR3 (synaptogyrin 3)
- TNK2 (tyrosine kinase non receptor 2)
- ULK2 (unc-51 like autophagy activating kinase 2)
- USP14 (ubiquitin specific peptidase 14)
- ZNF329 (zinc finger protein 329)

Down-regulated or lower (9):
- ANXA11 (annexin A11)
- ATP6V0A1 (ATPase H+ transporting V0 subunit a1)
- CDC14B (cell division cycle 14B)
- LAGE3 (L antigen family member 3)
- NR0B2 (nuclear receptor subfamily 0 group B member 2)
- NRIP2 (nuclear receptor interacting protein 2)
- POP4 (POP4 ribonuclease P/MRP subunit)
- TCERG1 (transcription elongation regulator 1)
- WASHC3 (WASH complex subunit 3)
